# CPC013 NPC 24H-BRD-K16541732-10.0

Organism: Homo sapiens
Source: Enrichr library LINCS L1000 Chem Pert
Set type: genes differentially expressed after treatment with a drug or compound
Resource: https://clue.io/

Up-regulated or higher (105):
OCEL1 MLNR XK ZNF821 YME1L1 APEH AP2S1 HERC6 AFF1 C5 ASRGL1 NUBP2 SLC27A3 NVL RPAP1 FOXC2 TFAP2A SRC CDH3 ATP1B1 HTR3A IL12A CYP2E1 IL16 APOA1
MVB12B NPAS1 NR3C1 LOX GNL3L PIP4K2A AK2 PPP1R14B BAHCC1 GFI1 NOC2L LOC100507009 LOC100170939 TANK ITGA8 GOLGA1 RREB1 APOF TBC1D1 ASB4 BNIP3 CBX3 HADHA BTF3P11 LCK
CACNB2 SPICE1 SERPINB13 RBM15B CTSE CEP104 TDRD3 KDM4A MBNL1 INTS9 CLN5 RFX1 DDB1 MAP2K3 APOC1 SPPL2B SGF29 ZKSCAN5 ALPG RPA1 PRKAG2 ECD TAF4 BBS9 CCND2
BAIAP2 GUF1 INO80B NUP214 RRP8 DNMT1 GPALPP1 CREBL2 SIGLEC8 SQLE CTRB2 TJAP1 COMMD8 NPEPL1 PRX PLXDC1 RBKS TCF12 TCP10L ENDOU CAPG PNLIPRP2 ERLIN1 ADRA1A PLXNA1
ASMTL CDHR1 PPP2R5D REEP4 ATP2B1

Down-regulated or lower (62):
ADCY2, AKT1, ALDH1A2, APBB2, APOC2, ARHGAP25, ATG4A, ATP6V1F, BAD, BCAT1, BEND5, BLZF1, BMAL1, BMP1, BTBD7, C6orf62, CASP3, CBLB, CCNP, CD59, CDK10, CDKN2D, CEP83, CGREF1, CHRNB1,
CLN3, CORO1A, COX7C, CPA2, CPS1-IT1, CSGALNACT2, CTBS, CYP1A1, CYP2A7P1, DICER1, DLEC1, DNAJC9, DUSP4, ECEL1, ETF1, ETS2, FBXL12, FOXO3, FXYD5, GINS1, GMNN, HMGCS1, HOOK1, ISG20L2, KIAA0319L,
MTCL1, NPM1, PLOD3, PRKACA, RPS16, SPDL1, YJU2, ZNF395, ZNF783, ZNF79, ZNHIT2, ZNHIT6
